Organism: Rattus norvegicus
Source: Enrichr library DrugMatrix
Set type: genes differentially expressed in rat or human cells and tissues after a compound
Resource: https://ntp.niehs.nih.gov/drugmatrix/

Up-regulated or higher (351):
Gnmt, Scarb1, Fam120a, Rarres2, Kdelr1, Col27a1, Gabpb1, Cox7b, Dnpep, Lamtor1, Sparc, Arl8a, Fbp1, S100a4, Nedd8, Churc1, Slc44a4, RGD1565889, Mrps12, Dcn, G6pd, Srsf5, Myh9, Htra1, Irak1,
Pbx2, Nit2, Tns1, Defb1, Mgst1, Cbs, Fgf9, Cltrn, Pc, Psme2, Spp2, Gstm1, Gsta3, Psmb2, Dram2, Pbld1, Ip6k1, Rhog, Fhl1, Gsta2, Rab11a, Unc50, Rps11, Slc6a8, Fxyd2, Os9,
Agrn, Copz2, Stmn1, Cnn3, Echdc2, Cryab, Prdx1, Fmo1, Ylpm1, Pmpca, Polr1b, Fbl, Grhpr, Eif3h, Erp29, Cubn, Sult1c2a, Cr1l, Mtarc2, Mrps25, Rheb, Son, Ahcy, Selenof, Scn1b,
Ldhb, Fahd2a, Trir, Trim28, Hmgb1, Cltc, RGD1564906, Ptcd3, Exosc4, Prodh2, Wbp1l, Tff3, Dpp4, Tpt1, Coq3, Scnm1, Odc1, Atp5mc1, Psme4, Nipsnap1, Sephs1, Emc10, Ccn2, Snrpel1, Psmd12,
Rpl39, Nupr1, Aspg, Rmi1, Alad, Msl2, Degs1, Sdhb, Galnt11, Lrpprc, Cisd3, Herpud1, Trak1, Mrpl28, Serping1, Sft2d1, Ccdc17, C1qb, Pdzk1ip1, Mdh2, Atp5mc2, Slc2a5, Vdac2, Rho, Sumo3,
Calm2, Cd63, Psmd2, Slc22a12, Fh, Hexa, Rnaset2, Txndc12, Rida, Maf1, Tbca, Clcnka, Use1, Ca2, Mmp11, Slc22a18, Epcam, Stip1, Bckdhb, Gars1, Bsg, Emc3, Atp5mf, Rab17, Anpep,
Eif5, Mgat4b, Gpx3, Ddx27, Rtl8a, Rps19, Dus1l, Fmo5, Calb1, Ndel1, Ipo7, C5h1orf210, Rpl32, Mxd4, Swi5, Mpst, Tsku, Khdc4, Kmo, Psmd5, Rps10, Diaph1, Psmb4, Cyb5a, Psmb3,
Mrps30, Acta2, Rpl10a, Ndufb7, Clpp, Tst, Usp48, Rapgef5, Ap2m1, Abcc4, Xylb, Trpm7, Armc5, Hnrnpf, Mcrip2, Tpcn1, Gstp1, Ndufv2, Tgm2, Tmem39b, Pdia3, Akt2, Rbbp7, Gchfr, Cpeb4,
Tmem50a, Ggh, Krt7, Baz1b, Dcxr, Inmt, Ddc, Ldha, Idh3g, Ctsh, Snx2, Vkorc1, Prph, Tob2, Tsc22d3, Med1, Mat2b, Rpl23, Prdx2, Ppp1cc, Slc25a3, Ctsl, Luc7l2, Cox7a2l, Jup,
Gnao1, Tm9sf2, Trappc6a, Pitpnb, Macrod1, Sptlc1, Igfbp3, Tmem51, Prodh1, Dao, Sdf4, Atp5po, Selenbp1, Ybx1, Ndufs2, Sult1a1, Eif4a1, Rbmx, Me1, Klc4, Cuta, Atp6v1h, Tram1, Oxa1l, Stard7,
Fbxw5, Rps3a, Khk, Spop, Akr7a3, Prmt3, Hck, Rbm48, Acp2, Nat8f3, Thnsl2, Samm50, Rbp1, Psph, Hsd11b2, Rexo2, Sgta, Ndufa10l1, Col18a1, Rps8, Cdkn1a, Rpl6, Tmlhe, Park7, Hspe1,
Rock2, Uqcrc2, Ndufs7, Hand1, Slc22a1, Pnpla2, Isyna1, RGD1561181, Ctbp1, Tmem256, Puf60, Tars2, Acly, Mccc1, Irf7, Akr1b1, Sub1, Tmem150a, Rps6, Smtnl2, Rab11fip5, Slc7a7, Retsat, Dab2ip, Naxd,
Napa, Pcna, Prss8, Npepl1, Lamp1, Cfl1, Sorbs1, Lypla2, Hipk1, Sod1, UGT1A6, Nnt, Gda, Zfp462, Slc37a4, Fkbp5, Ifngr1, Rps15, G6pc1, Edf1, Sccpdh, Txndc15, Cpa3, Sparcl1, Cdv3l1,
Igfbp2, Cd74, Rpl10, Camk2n1, Cyp51, Eef2, Mif, Gprc5c, Slc4a4, Apoe, Trim35, Rnf19a, Tmem252, Rack1, Ppp2ca, Cmbl, Atp5pb, Cops4, Resf1, Nme1, Prelid1, Fbln5, Glb1, Nme2, Fmc1

Down-regulated or lower (249):
Aadat, Acaa1b, Acaa2, Acadm, Acadvl, Acsl1, Acsl4, Acy1, Adamts1, Adora3, Auh, Akr1a1, Aldh6a1, Ankrd13c, Anp32e, Apoo, Araf, Arf4, Asic3, Atp1b1, Atp5f1a, Atp5mc3, Atp6v0b, Atp6v0e2, Atp6v1a,
Atp6v1c1, Babam2, Banf1, Bpnt1, Bri3, Btbd1, Btf3, Btg2, Bzw1, C18h18orf32, Calm3, Canx, Cdc50a, Cdh1, Cdo1, Chd4, Cib1, Cisd1, Clcn1, Clp1, Cmpk1, Comt, Copz1, Cotl1, Cpt1a,
Cs, Cstb, Ctdsp1, Cth, Cul3, Cxxc5, Cycs, Cyp2e1, Dapk1, Ddx50, Ddx6, Dhrs11, Dio1, Dusp2, Dusp3, Dusp7, Eci3, Eef1b2, Egf, Ei24, Eif4g2, Emc6, Enpep, Entpd4, Ephx2,
Ermp1, Esd, Etf1, Ethe1, F3, Faap24, Fbxo9, Fibp, Fmo3, Fn3k, Fth1, G0s2, Gadd45a, Gamt, Gatm, Gbe1, Gclc, Gclm, Gdi2, Glod5, Grn, Gstt3, Gucy1b2, Guk1, H1f0,
Hacl1, Hao2, Hbs1l, HIST1H4B, Hnmt, Hoga1, Hrg, Hsbp1, Hspa5, Hspa8, Ibsp, Id2, Id3, Igfbp5, Igsf11, Inhbe, Isg20l1, Itm2c, Ivns1abp, Jun, Kcna2, Kgd4, Kiaa1191, Pnp, Lactb2,
Lage3, Lamp2, Ldhd, Lias, LOC103690178, LOC120102456, LOC690109, Lrpap1, Lyplal1, Map4k3, Marchf6, Mgat3, Mgp, Mmp2, Mpc1, Mrfap1, Mrps24, Mrps33, Mrps35, Mrps5, Mrps7, Msrb1, Ndrg1, Ndufa5, Ndufb10,
Ndufb11, Ndufb5, Ndufb8, Nlgn2, Nptxr, Osgin1, P4hb, Pabir1, Pacc1, Pah, Palm2akap2, Pals1, Pcbp1, Pccb, Pck1, Pcsk7, Pdcd6ip, Pecr, Perp, Pgap6, Pgcka1, Pgk1, Phb2, Pkig, Pklr,
Plrg1, Pole4, Popdc2, Prlr, Prpsap2, Psmb7, Psmd4, Ptgds, Pxmp4, Pyroxd2, Rab11b, Rab5if, Rbpms2, Rdh16, Rhot1, Rnf10, Rpl29, Rpp14, Rps17, Rrp7a, RT1-Da, Sars1, Sc5d, Scn4a, Sdhd,
Sec22b, Selenop, Sert1, Sesn1, Shb, Slc25a10, Slc25a25, Slc25a30, Slc34a2, Slc38a2, Slc3a1, Slco1a1, Smad5, Smagp, Snw1, Snx5, Snx6, Sostdc1, Spp1, Sptbn1, Src, Ssr2, Dst, Sypl1, Tacr1,
Tceal8, Tcp1, Thada, Tmbim6, Tmed10, Tmed2, Tmpo, Tomm22, Tpm4, Tsen34, Tspan3, Txnip, Ube2f, Ube2j2, Ubl3, Umod, Upb1, Vdac3, Vegfa, Vmp1, Vps25, Ybx3, Zfp36, Zfp36l1

Set: Loxoprofen-18 mg/kg in Corn Oil-Rat-Kidney-5d
